Organism: Homo sapiens
Source: Enrichr library LINCS L1000 Chem Pert Consensus Sigs
Set type: genes differentially expressed after treatment with a drug or compound
Resource: https://maayanlab.cloud/sigcom-lincs/#/Download

Up-regulated or higher (249):
KMO, CYP1B1, SERPINE2, RGS2, SLC5A6, NGDN, CXCL2, TNFRSF12A, RELN, BPIFA1, CCL5, CD209, CSTA, IL7R, CD1C, ALDH1A3, TGM2, CHMP4A, THBS1, ACOX2, TCEAL9, SCGB1A1, CCL20, MXRA5, CNN2,
ITK, IL6, NVL, RNH1, DDX5, ANXA3, NR4A3, BIRC3, ITGBL1, CCL18, DEPTOR, OLFM4, CXCL3, C1S, SLC12A2, LEPR, EHF, ACKR1, KYNU, VTCN1, ADIPOQ, ADH1B, TSC22D1, MMP9, EIF2S3,
IFRD2, VPREB3, AUTS2, EPHB2, IFITM2, HBD, DHRS3, LIF, EMILIN1, NAPA, FMO3, CEMIP, ARID5B, LEFTY1, LIMA1, OSMR, TFRC, MTA1, HNRNPH1, EPS8L3, SSBP3, ZFHX4, PMP22, SLC43A3, SNRPB,
POLR2I, MEAF6, CDKN2A, NEDD9, IGFBP2, MKNK1, ERH, GAS1, CFTR, SORBS2, PRKAR2B, CXCL1, HOXC6, CHI3L1, HNRNPL, REG1B, RGS13, NFKBIA, ABLIM1, AQP9, C1R, GSTO1, DOCK4, COL15A1, NR4A2,
OPRPN, SUV39H1, CXCL8, PNKP, SRC, TUBB2A, LAP3, PHLDA2, CD52, PFKFB3, GMDS, LUM, COLEC11, NIP7, SLCO4A1, MYC, COCH, PDZK1IP1, CLDN1, CERS2, CTNNB1, LRRC15, FHL2, PCNA, SLC16A1,
RRAS2, SLPI, SYBU, PLCB4, CCL19, SOX9, PTGS2, ZBTB18, S100A10, LCN2, AK4, CD1B, SPRY1, FPGS, ATP6V1D, LYZ, CCL2, CFI, CXCL5, PTGDS, ALDH9A1, CD1E, SOAT1, WNT5A, TMC5,
IFITM3, ENAH, TEX10, DEGS1, SLC39A8, MTA2, PMEPA1, EGR3, WFDC2, SPRED2, PRAME, HAS2, MED6, HACD3, MAB21L2, BIK, RARRES1, CLEC5A, PRG2, CCL17, LTF, DNM3, LPL, MOCOS, SLC16A6,
PIP, EGR2, RAMP1, ORC1, MET, ATP6V0E2, GABRP, SLC27A3, PIGR, FADS3, PIEZO2, C5AR1, RGCC, RNF43, TNC, CIAO2B, CKB, IL7, GPATCH8, DRAM1, ACSL3, FOXC1, EFEMP1, MS4A1, GSTT1,
CAMP, CEACAM1, CD9, HMG20B, COL9A3, TIMM17A, GPX4, DUSP10, GPNMB, PLIN1, TRIM2, CA2, ADAM12, RELB, CFB, CASP2, TSPAN8, FCER1A, DUSP2, RRP12, PLPP2, LGALS4, OGFOD1, DCN, EPB41L4B,
LIMCH1, PDE4A, COMP, LGR5, ATP10B, REPIN1, TUBA4A, ATF3, C7, BID, MDK, REG1A, PRSS21, EGR1, PLAUR, TPSB2, CHN1, MEIS2, SDC4, FOSB, MYO1B, DMBT1, VDR, PSMD10

Down-regulated or lower (244):
MAGEH1, LTA4H, BST2, PLSCR3, AFF1, GUCY1A1, PLOD2, TSPAN13, SIDT2, F2RL1, GALC, RABAC1, FZD6, ATP2B4, NOTCH1, P2RY13, TIMM9, SH3YL1, PTGER4, STAB1, HECA, ARID4B, TFPI, INSR, GAREM1,
TCTA, GULP1, SASH1, CALML3, GDPD3, NRCAM, EIF5, RGS4, PAN2, SLC14A1, STXBP1, ASPA, SLC15A2, MATN2, THBD, NPY1R, GLIPR1, TAGLN, COPS7A, TKT, BAALC, IQGAP1, NPRL2, CX3CR1, NPIPB3,
FN1, ORAI3, PBXIP1, XYLT1, STN1, LDOC1, CDC20, PNMA2, AHNAK2, SPON2, TES, RET, CDH1, OLFML3, ULK2, SLCO4C1, DNTTIP2, MYLIP, S100P, DNAJB1, CNPY3, TSPAN12, TRHDE, IFI44L, SLC47A1,
MYL9, ARMCX2, TNFRSF21, KIAA0753, NELL1, SERPINA1, FBN2, SPOCK1, KHDRBS3, MYL6B, PHACTR2, HOPX, IMPA2, BAG3, POLI, PLLP, NMRK1, HSD17B2, ADCY9, DPYSL2, SPATS2L, PLK2, VPS28, TRAF3IP2, CPVL,
EPN2, PROM1, RSRP1, ARMCX1, ENTPD1, ATP10D, MYOF, ZNF83, C1QA, MED13L, RTL8C, CD36, HSPA2, AKAP7, TACSTD2, CELSR2, POSTN, PELI1, PSMD2, MAGED1, GIMAP6, HHEX, TENT5A, CDK6, SST,
DENND5A, AQP3, SERPINI1, CD44, PCDH17, HSPA6, NPTXR, SAXO6, USO1, NR2F2, OPN3, PLPP1, TFEC, PTN, BCAS1, SPINT2, PBX1, ERLIN2, LMO2, S100A14, PLIN2, TSPAN7, MS4A6A, SYT1, CXCL14,
SMPDL3A, ENPP2, FABP7, MPZL2, VAMP8, DENND3, ACTG2, HMOX1, MAST4, GSTA4, GLDC, CHCHD7, GM2A, FLRT3, TSPYL5, TOR1A, ENTPD4, AMIGO2, MDFIC, RAD23A, ADIRF, KCNJ15, TPBG, GOLGA5, ROCK1,
CPE, SKAP2, MAP7, CLIC3, KBTBD11, SCNN1A, LYN, PLN, TMEM176B, F13A1, ZNF589, CORO1A, RNASET2, CLGN, IER5, STK38, LAPTM4A, ABCA5, ADGRL4, ENPEP, GOLGA8H, SCG3, LDB2, FXYD6, IFIT1,
ASCL1, C1QB, LMO3, HPGD, DUSP3, FRZB, PTPRN2, ZSCAN18, ESRP1, LAMP5, BASP1, IKZF1, ADA2, CLIC4, MYO1F, CANT1, SEC31A, FGL2, RASGRP2, IMPDH2, HSPA1A, LY86, PIM1, PPARG, GALNT3,
ITM2C, SLC7A7, CREB3L2, NOTCH2NLA, SPARCL1, CYB5R1, COG7, LRRC17, EMX2, OAS1, MBOAT7, ST3GAL5, SLC2A5, AHNAK, CD300A, ANXA6, GIMAP4, RAP1GAP2, CDCA4

Set: YL-55
